Phosgene 6371 mouse GSE2565 sample 3616
Mus musculus, Enrichr library Drug Perturbations from GEO

Study: GSE2565
Set type: genes differentially expressed after treatment with a drug or compound
Resource: http://www.ncbi.nlm.nih.gov/geo/

Up-regulated or higher (294):
1200015M12Rik, 1200016E24RIK, 3930401B19Rik, Acot7, Acta2, Actg1, Actr2, Akr1b8, Aldoa, Amd1, Anxa1, Anxa2, Anxa3, Anxa4, Arpc4, Atp1b1, Atp5f1e, Atp5pb, Atp5pf, Atp6v0c, Atp8a1, Baiap2l1, Bex3, Bhlhe40, Birc5,
Bpifa1, Bpifb1, Bsg, C1qa, Ccl6, Ccl9, Cd14, Cd24a, Cd44, Cd68, Cdh1, Cdk1, Cdkn1a, Cebpd, Ch25h, Chi3l1, Chil3, Cks1b, Cldn3, Clec4n, Clec7a, Cltc, Clu, Cox5a, Cox5b,
Cox6a1, Cox6b1, Cox7a2, Cox8a, Coxfa4, Cp, Cstb, Ctps1, Ctsb, Ctsc, Ctsd, Ctsh, Ctsk, Ctss, Ctsz, Cxcl15, Cxcl17, Cyba, Cyc1, Cystm1, D17H6S56E-5, Dbi, Dmkn, Dstn, Dusp1,
Dusp6, Dynlt1a, E430024C06RIK, Ear3, Eef1b2, Eef1g, Efemp2, Egfl6, Egr1, Lbp, Eif3b, Eif4a1, Eif5a, Elovl1, Eno1b, Ero1a, Errfi1, Esd, F7, Fabp5, Fasn, Fau, Fh1, Fn1, Fth1,
Ftl1, Fxyd5, Gabarap, Gapdh, Gclc, Gja1, Glo1, Gm10268, Gm10269, Gm10709, Gm12191, Gm12508, Gm13363, Gm16374, GM3601, Gm4076, Gm5643, Gm6402, Gm8225, Golm1, Gpnmb, Gpx1, Grn, Gsto1, H1f2,
H2-Ea, H2ac23, H2az1, Hdc, Hint1, Hmgcs1, Hmgn2-ps1, Hp, Hspa1a, Ifi27l2a, Ifi30, Ifitm2, Il33, Itgb2, Itih4, Klf2, Kpna2, Krt18, Krt19, Krt7, Krt8, Lcn2, Ldha, Lgals1, Lgals3,
Lilrb4a, Litaf, LOC100044627, LOC100503055, LOC100504949, LOC630855, Lrg1, Lrp2, Lrrc59, Lrrk2, Ltf, Ly6a, Ly6c1, Mad2l1, Mal, Mapk13, Mgp, Mif, Mki67, Mpeg1, Mt1, Mt2, Psap, Muc1, Myl6,
Napsa, Ndufa1, Ndufa3, Ndufc1, Neat1, Nme2, Npc2, Npm1, Nudt21, Oat, Ostc, P4hb, Pam, Pcna, Pdia3, Pdpn, Per1, Pfn1, Pgk1, Pkm, Plp2, Polr2l, Ppid, Prdx1, Prdx6,
Ptgr1, Ptgs1, Pttg1, Rab15, Rab1b, Ran, Ranbp1, Rbm3, Reg3g, Retnla, Rfk, Rgcc, Rhoa, Rnaset2a, Rpl10a, Rpl11, Rpl12, Rpl13a, Rpl14, Rpl19, Rpl22l1, Rpl26, Rpl27a, Rpl28, Rpl3,
Rpl31-ps12, Rpl35, Rpl36, Rpl36al, Rpl38, Rpl39, Rpl41, Rpl6, Rpl8, Rplp0, Rplp1, Rplp2, Rps10, Rps12, Rps17, Rps2, Rps26, Rps27a, Rps27l, Rps28, Rps8, Rpsa, Rrm2, S100a10, S100a11,
S100a4, S100a6, S100a8, S100a9, Sat1, Scd1, Scgb3a1, Sdc1, Sec61g, Selenbp1, Selenoh, Serpina3n, Serpinb6b, Serpine2, Sftpa1, Sftpb, Sftpd, Spp1, Sh3bgrl3, Slc25a5, Slc39a1, Slpi, Snrpe, Acat2, Socs3,
Sprr2a1, Tceal9, Tgfbi, Tgoln2, Thbs1, Timp1, Tma7, Tmem176a, Tmem176b, Tmem37, Tnc, Tnfrsf12a, Trf, Tspo, Tubb5, Tyrobp, Uqcr11, Wfdc2, Wfdc21

Down-regulated or lower (306):
Abca8a Ablim1 Acadm Ace Acer2 Acta1 Actb Actc1 Adgre5 Adh1 Ager Agrn Ahr Akap12 Alas2 Aldh1a1 Amotl2 Ankrd33b Ankrd44 Antxr1 Antxr2 Aplnr App Aqp1 Arhgef12
Arrb1 Atp1b3 Atp2a2 AU020206 B230219D22Rik B2m BC028528 BC094435 Bex2 Bgn Bmp6 Bnip3l Ca2 Ca3 Cadm1 Calr Cat Cav1 Cav2 Cavin2 Cbr2 Cd74 Cd81 Cd93 Cdh5
Cfd Cggbp1 Chmp5 Chordc1 Ckm Cldn5 Clec14a Clic4 Clk1 Cnn2 Cnn3 Col1a2 Col3a1 Col4a1 Col4a2 Col4a3 Col4a5 Col6a2 Col6a3 Crip2 Cst3 Ctdspl Ctla2a Ctnna1 Cxcl12
Cyp1a1 Cyp2f2 Cyp4b1 Cyth3 Dag1 Ddah2 Ddx17 Dennd5a Dipk2a Dnaja1 Dnajb9 Dnajc8 Dpep1 Dpt Dynll1 Ece1 Efhd2 Efnb2 Egfl7 Ehd4 Eif4a2 Eln Elovl5 Emp2 Eng
Enpep Ephx1 Esam Ets1 Ets2 Fam174b Fbln5 Fermt2 Fgf1 Fhl1 Fkbp9 Fmo1 Foxp1 Fxyd1 Gabarapl1 Gas6 Gdi1 Gimap4 Gja4 GM19558 Gm5805 Gm6788 Gnai2 Gng11 Gpx3
Grem2 Gsn Gstm1 Gstm2 H2-Aa H2-D1 H2-K1 H2-L Hba-a2 Hbb-b1 Higd1c Hopx Hpgd Hsd11b1 Hsp90ab1 Hspa5 Hspa8 Hspb1 Icam2 Ier3 Ifitm1 Ifitm3 Igfbp2 Igfbp3 Igfbp6
Igfbp7 Il11ra3 Inmt Iscu Itm2b Itm2c Itpkb Jup Kctd10 Kdr Kit Klhl5 Krt4 Lama3 Lamp1 Laptm4a Ldb2 Limch1 LOC100503721 Loxl1 Lpcat1 Lrrc58 Ltbp2 Ltbp4 Lyve1
Lyz2 Macf1 Map7d1 Mapk3 Mbnl1 Mfap4 Mmp2 Morf4l1-ps1 Mprip Mxra8 Myl12b Myl4 Myl7 Mylk Myzap Ndst1 Ndufb8 Nek9 Nfe2l1 Niban2 Npnt Npr2 Nrep Nrp1 Oaz2
Ogn Id3 Osbpl2 Paip2 Pakap Pcdhga10 Pcolce Pcolce2 Pecam1 Phlpp1 Plac8 Plagl1 Plod2 Plpp3 Pltp Plvap Pnrc1 Pon1 Postn Ppic Prelp Prickle1 Prkar1a Prpf8 Prx
Ptgis Ptprb Ptprm Pmp22 Tns1 Rab6a Rab7 Rac1 Ramp2 Rasip1 Rbms1 Rela Rere Ripply3 Rpl17-ps10 Rps14 Rps3a1 Rps6-ps4 Rras Rtl8a S100a16 Saraf Sash1 Scgb1a1 Scgb3a2
Scn3b Scube2 Selenop Septin4 Serping1 Sftpc Shank3 She Shisa5 Slc25a37 Smad6 Smpdl3a Snrk Snx3 Sod3 Sox17 Sox18 Sox4 Sox7 Sparc Sparcl1 Spns2 Spock2 Sptan1 Sptbn1
Srsf5 Stard8 Stx7 Tek Thbd Tie1 Timp2 Tjp1 Tm4sf1 Tmbim6 Tmcc2 Tmem100 Tmsb4x Tmt1a Tppp3 Tprg1l Tpt1 Tsc22d1 Tspan13 Tspan7 Tspan9 Txnip Ubb-ps Ugt1a10 Ushbp1
Vcl Vegfd Wasf2 Wif1 Wnk1 Xbp1
